# BB-65-SY95_1uM

Organism: Homo sapiens
Source: Harmonizome dataset NIBR DRUG-seq U2OS MoA Box Gene Expression Profiles
Set type: drug perturbation
Association: gene-drug perturbation associations by differential expression of gene following drug perturbation
Measurement: gene expression by RNA-seq

Dose=1uM, 4-fluoro-N-(4-sulfamoylphenyl)benzenesulfonamide, Carbonic anhydrase inhibitor targeting CA1, CA2 (Novartis, 743904)

Decreased expression (23):
YIPF5, EPB41L1, CSNK1E, MBOAT2, MRPL10, ZNF335, VPS33B, ZNF346, DESI2, ALG12, NR2C2, PODXL, NAA15, LINC02762, POMT2, RPTOR, MAGEA8, TYSND1, WNK1, CMIP, MKNK2, CARMIL2, PTDSS2

Link: https://pubchem.ncbi.nlm.nih.gov/compound/743904
